# KIF22

Organism: Homo sapiens
Source: Harmonizome dataset CM4AI KOLF21J CRISPRi Gene Perturbation Atlas
Set type: gene perturbation
Association: gene-gene perturbation associations by differential expression of gene A following perturbation of gene B
Measurement: gene expression by RNA-seq

kinesin family member 22. The protein encoded by this gene is a member of the kinesin-like protein family. The family members are microtubule-dependent molecular motors that transport organelles within cells and move chromosomes during cell division. The C-terminal half of this protein has been shown to bind DNA. Studies with the Xenopus homolog suggests its essential role in metaphase chromosome alignment and maintenance. Alternatively spliced transcript variants encoding different isoforms have been found for this gene. [provided by RefSeq, Jan 2012] (NCBI Entrez Gene Database, 3835)

Increased expression (233):
PCDHGB5, DUSP9, NT5C1B, DLX4, GMFG, SULT1C4, IGSF23, DOK5, NWD1, PPP1R14D, GLT6D1, TNFRSF18, CD53, TDRD10, ZNF436, FPR1, SGPP2, TEX53, SMIM32, CHTF8, KCNA5, RNASE6, PASD1, SLC22A6, FOXN4,
CCDC187, TSGA13, GLUD2, PON1, SCGN, SSTR1, CARD16, HNF4A, TXLNB, TNFRSF13B, ALB, HCRTR2, CD274, PIGZ, RASSF10, ADTRP, GPAT2, TBATA, LONRF3, CPLX4, TMC3, GSTT2, C9orf152, C1orf141, GNAT2,
GFI1, RNF39, RTP3, LYZL6, HSD3B1, KCNJ4, LRRC56, RPEL1, ACOT12, SPATA31H1, AVPR1B, MYH1, BNC1, HOXC12, AMY1A, LOC124906892, TAF9B, SLC2A2, LMNTD1, MCHR2, DDC, CIMIP2C, CPNE8-AS1, LOC124903233, H2AC19,
ERFE, CCN6, SMIM36, CCDC9B, H2BC1, TMPRSS7, TMPRSS3, TLR9, SCRT1, TMEM235, CHRD, C9, DNAI2, ZNF98, SLC22A14, P2RY6, AWAT1, GZMM, TUBA4B, ABCB11, WNT9B, NPIPB8, BLNK, PGA5, SLC12A3,
FAP, SH3TC2, TAS2R5, CXCR6, CLIC3, SUN3, CLEC18C, TECRL, IL19, PXT1, PCDH12, PPP1R14C, P2RX2, RERGL, CLCA1, RNF123, ART4, ITPKA, LMOD3, SCGB1A1, KRT15, ARR3, BTNL9, EFCAB3, SLC6A17,
TRADD, APOC4, EBF3, TTC9B, SPTBN5, PCDHGA3, MBOAT4, HGFAC, PCDHGA2, KRT17, ASAH2, TSKS, FBXO40, EPHB3, RGS8, NKX6-1, NLRP6, MYADML2, NMBR, NLRP3, GPR150, MEPE, CLEC18A, LKAAEAR1, SFTA2,
DSPP, PHACTR3, PLCD4, BCL2L15, PADI1, SYTL4, ZPLD1, PLA2G12B, PADI6, B4GALNT2, NUTM2B, TSPYL6, FBXO47, DLX3, NOBOX, DMRT2, OSBPL1A, TBC1D3L, TDRD1, ENTPD2, IL15RA, GRIN2C, AFMID, DRD3, IMMP1L,
TOP3A, AADAT, LIN52, CRACR2B, YME1L1, TNFRSF21, ANXA1, AZI2, MSL1, CFLAR, NRK, FBXL19, ALPK1, MCF2L, QPCT, C1QTNF1, TRPV6, SLC13A5, MRPL24, BLOC1S1, INIP, TMEM256, AIP, IL17D, MARK4,
NLRP1, ABLIM3, ETV7, CSP2, NLRP10, CA7, DLC1, OR2A42, ELMO3, OSBPL7, VWC2, SUSD2, LRP6, ZBTB46, LARP4, CPEB2, FAM13C, RBBP6, COX5B, TMEM8B, SMAD3, GOLGA3, APPL2, IGF2BP2, BACH2,
ERMP1, SUSD6, LSS, DDR2, BRF1, OSBPL11, GABARAPL1, INPP5F

Decreased expression (122):
- ZAN (zonadhesin)
- LRRC8C (leucine rich repeat containing 8 VRAC subunit C)
- ADRA1A (adrenoceptor alpha 1A)
- CRYBB3 (crystallin beta B3)
- MVK (mevalonate kinase)
- BTN3A1 (butyrophilin subfamily 3 member A1)
- EFCAB8 (EF-hand calcium binding domain 8)
- CCDC159 (coiled-coil domain containing 159)
- BIN2 (bridging integrator 2)
- NUDT18 (nudix hydrolase 18)
- AKAP3 (A-kinase anchoring protein 3)
- AKR1D1 (aldo-keto reductase family 1 member D1)
- KIRREL2 (kirre like nephrin family adhesion molecule 2)
- TTC36 (tetratricopeptide repeat domain 36)
- COL11A2 (collagen type XI alpha 2 chain)
- MYO16 (myosin XVI)
- KIF22 (kinesin family member 22)
- TTLL2 (tubulin tyrosine ligase like 2)
- PTGER2 (prostaglandin E receptor 2)
- SHCBP1L (SHC binding and spindle associated 1 like)
- C8orf48 (chromosome 8 open reading frame 48)
- HORMAD2 (HORMA domain containing 2)
- MUC20 (mucin 20, cell surface associated)
- ANPEP (alanyl aminopeptidase, membrane)
- OXER1 (oxoeicosanoid receptor 1)
- NKPD1 (NTPase KAP family P-loop domain containing 1)
- CLIP4 (CAP-Gly domain containing linker protein family member 4)
- LDHAL6A (lactate dehydrogenase A like 6A)
- C4orf50 (chromosome 4 open reading frame 50)
- PROZ (protein Z, vitamin K dependent plasma glycoprotein)
- FMO2 (flavin containing dimethylaniline monoxygenase 2)
- TTLL9 (tubulin tyrosine ligase like 9)
- SRGN (serglycin)
- DUSP8 (dual specificity phosphatase 8)
- ANGPTL8 (angiopoietin like 8)
- PLPP4 (phospholipid phosphatase 4)
- DEFB131B (defensin beta 131B)
- CDC42EP1 (CDC42 effector protein 1)
- TBXA2R (thromboxane A2 receptor)
- GBA3 (glucosylceramidase beta 3 (gene/pseudogene))
- NR1I3 (nuclear receptor subfamily 1 group I member 3)
- SLC28A1 (solute carrier family 28 member 1)
- F2RL2 (coagulation factor II thrombin receptor like 2)
- C1QTNF4 (C1q and TNF related 4)
- DCPS (decapping enzyme, scavenger)
- TNPO2 (transportin 2)
- PCP4 (Purkinje cell protein 4)
- SLC35B4 (solute carrier family 35 member B4)
- JAKMIP1 (janus kinase and microtubule interacting protein 1)
- RANBP17 (RAN binding protein 17)
- GRB2 (growth factor receptor bound protein 2)
- LARP7 (La ribonucleoprotein 7, transcriptional regulator)
- CDCA3 (cell division cycle associated 3)
- ZNF501 (zinc finger protein 501)
- RTN3 (reticulon 3)
- ZBTB41 (zinc finger and BTB domain containing 41)
- ZC2HC1A (zinc finger C2HC-type containing 1A)
- THBS3 (thrombospondin 3)
- ZBED5 (zinc finger BED-type containing 5)
- MATN4 (matrilin 4)
- TRIL (TLR4 interactor with leucine rich repeats)
- SLC24A1 (solute carrier family 24 member 1)
- WNK4 (WNK lysine deficient protein kinase 4)
- SIRAL2 (SIR2 antiphage like 2)
- EGFL6 (EGF like domain multiple 6)
- MYH10 (myosin heavy chain 10)
- PTPA (protein phosphatase 2 phosphatase activator)
- AP3S2 (adaptor related protein complex 3 subunit sigma 2)
- MAOB (monoamine oxidase B)
- RBFOX2 (RNA binding fox-1 homolog 2)
- CNTN2 (contactin 2)
- ANGPTL1 (angiopoietin like 1)
- LMOD1 (leiomodin 1)
- LRRC17 (leucine rich repeat containing 17)
- DCDC2 (doublecortin domain containing 2)
- HRK (harakiri, BCL2 interacting protein)
- ETS2 (ETS proto-oncogene 2, transcription factor)
- BNIPL (BCL2 interacting protein like)
- EIF1 (eukaryotic translation initiation factor 1)
- CHKA (choline kinase alpha)
- NDUFAF1 (NADH:ubiquinone oxidoreductase complex assembly factor 1)
- UBE2G1 (ubiquitin conjugating enzyme E2 G1)
- SLC10A7 (solute carrier family 10 member 7)
- DMXL1 (Dmx like 1)
- PHF5A (PHD finger protein 5A)
- TMEFF1 (transmembrane protein with EGF like and two follistatin like domains 1)
- TSEN15 (tRNA splicing endonuclease subunit 15)
- HYPK (huntingtin interacting protein K)
- KCNH1 (potassium voltage-gated channel subfamily H member 1)
- CHL1 (cell adhesion molecule L1 like)
- AGMO (alkylglycerol monooxygenase)
- CILK1 (ciliogenesis associated kinase 1)
- SNRNP25 (small nuclear ribonucleoprotein U11/U12 subunit 25)
- SLC2A1 (solute carrier family 2 member 1)
- STN1 (STN1 subunit of CST complex)
- EIF3K (eukaryotic translation initiation factor 3 subunit K)
- TUBGCP2 (tubulin gamma complex component 2)
- COL8A1 (collagen type VIII alpha 1 chain)
- CENPU (centromere protein U)
- C19orf84 (chromosome 19 open reading frame 84)
- LRRC75B (leucine rich repeat containing 75B)
- ABCF1 (ATP binding cassette subfamily F member 1)
- PGM2 (phosphoglucomutase 2)
- FYTTD1 (forty-two-three domain containing 1)
- FES (FES proto-oncogene, tyrosine kinase)
- ACBD6 (acyl-CoA binding domain containing 6)
- FKTN (fukutin)
- EMD (emerin)
- CARS1 (cysteinyl-tRNA synthetase 1)
- CAND2 (cullin associated and neddylation dissociated 2 (putative))
- DAAM2 (dishevelled associated activator of morphogenesis 2)
- RUNX2 (RUNX family transcription factor 2)
- ZC3H8 (zinc finger CCCH-type containing 8)
- SIPA1L1 (signal induced proliferation associated 1 like 1)
- FAXC (failed axon connections homolog, metaxin like GST domain containing)
- SOCS1 (suppressor of cytokine signaling 1)
- TRANK1 (tetratricopeptide repeat and ankyrin repeat containing 1)
- CYP2U1 (cytochrome P450 family 2 subfamily U member 1)
- FGD3 (FYVE, RhoGEF and PH domain containing 3)
- AHSA1 (activator of HSP90 ATPase activity 1)
- C2orf92 (chromosome 2 open reading frame 92)
- TAX1BP3 (Tax1 binding protein 3)
